Organism: Homo sapiens
Source: Enrichr library LINCS L1000 Chem Pert
Set type: genes differentially expressed after treatment with a drug or compound
Resource: https://clue.io/

Up-regulated or higher (78):
- PVR (PVR cell adhesion molecule)
- RHOV (ras homolog family member V)
- FDPS (farnesyl diphosphate synthase)
- ZYX (zyxin)
- LRPAP1 (LDL receptor related protein associated protein 1)
- WIPI1 (WD repeat domain, phosphoinositide interacting 1)
- ZNRF4 (zinc and ring finger 4)
- CALU (calumenin)
- ZZEF1 (zinc finger ZZ-type and EF-hand domain containing 1)
- PRKAR1B (protein kinase cAMP-dependent type I regulatory subunit beta)
- RABL6 (RAB, member RAS oncogene family like 6)
- EIF5A (eukaryotic translation initiation factor 5A)
- ABI2 (abl interactor 2)
- ATG5 (autophagy related 5)
- ZNF821 (zinc finger protein 821)
- STXBP1 (syntaxin binding protein 1)
- APIP (APAF1 interacting protein)
- PKP3 (plakophilin 3)
- ZRSR2 (zinc finger CCCH-type, RNA binding motif and serine/arginine rich 2)
- CAPN10 (calpain 10)
- BCAP29 (B cell receptor associated protein 29)
- CASC3 (CASC3 exon junction complex subunit)
- CLEC4A (C-type lectin domain family 4 member A)
- CASP6 (caspase 6)
- CYB5B (cytochrome b5 type B)
- HCG4B (HLA complex group 4B)
- CNKSR1 (connector enhancer of kinase suppressor of Ras 1)
- COA1 (cytochrome c oxidase assembly factor 1)
- CTRL (chymotrypsin like)
- ZNF787 (zinc finger protein 787)
- CLEC7A (C-type lectin domain containing 7A)
- EPS15 (epidermal growth factor receptor pathway substrate 15)
- TP53BP1 (tumor protein p53 binding protein 1)
- DST (dystonin)
- PGGHG (protein-glucosylgalactosylhydroxylysine glucosidase)
- ABHD2 (abhydrolase domain containing 2, acylglycerol lipase)
- FBN2 (fibrillin 2)
- RECK (reversion inducing cysteine rich protein with kazal motifs)
- HBB (hemoglobin subunit beta)
- GTF2F1 (general transcription factor IIF subunit 1)
- ARHGAP33 (Rho GTPase activating protein 33)
- ZNHIT3 (zinc finger HIT-type containing 3)
- NPHP4 (nephrocystin 4)
- DUT (deoxyuridine triphosphatase)
- SYNE2 (spectrin repeat containing nuclear envelope protein 2)
- CCT6A (chaperonin containing TCP1 subunit 6A)
- ZNF862 (zinc finger protein 862)
- MAP2K5 (mitogen-activated protein kinase kinase 5)
- PRP4K (pre-mRNA processing factor kinase PRP4K)
- ARL4A (ARF like GTPase 4A)
- CRH (corticotropin releasing hormone)
- GREM1 (gremlin 1, DAN family BMP antagonist)
- CSNK1A1 (casein kinase 1 alpha 1)
- SORBS3 (sorbin and SH3 domain containing 3)
- CTTN (cortactin)
- KLHL27 (kelch like family member 27)
- ATP6V0A1 (ATPase H+ transporting V0 subunit a1)
- SUGCT (succinyl-CoA:glutarate-CoA transferase)
- ZSCAN12 (zinc finger and SCAN domain containing 12)
- CDH2 (cadherin 2)
- CENPQ (centromere protein Q)
- ATP6V1C1 (ATPase H+ transporting V1 subunit C1)
- AMACR (alpha-methylacyl-CoA racemase)
- ZNHIT2 (zinc finger HIT-type containing 2)
- CCNA2 (cyclin A2)
- ITGB3 (integrin subunit beta 3)
- PSMA2 (proteasome 20S subunit alpha 2)
- ZNF783 (zinc finger protein 783)
- ELAVL2 (ELAV like RNA binding protein 2)
- DNAH6 (dynein axonemal heavy chain 6)
- ZNF79 (zinc finger protein 79)
- ANK1 (ankyrin 1)
- ENC1 (ectodermal-neural cortex 1)
- DHX9 (DExH-box helicase 9)
- COQ8A (coenzyme Q8A)
- CAPN1 (calpain 1)
- ZNHIT6 (zinc finger HIT-type containing 6)
- ZSCAN16 (zinc finger and SCAN domain containing 16)

Down-regulated or lower (84):
ABCG1 ADAMTS7 AGFG2 AKR1B1 ALOX12 ANKEF1 APOE ARHGEF3 ARSJ ASRGL1 ATP5F1C ATP5MJ ATXN2L BBIP1 BZW1 CACNA1I CACYBP CALU CANX CCR9 CDK7 CEP290 CHMP6 CLCA2 COL8A2
CREBL2 CRELD1 CSNK1A1 CTBS CYP3A43 DICER1 DKC1 DOC2B DPP6 DYNLL1 EDA2R EED EIF4E2 ETV3 EXOSC5 FGF2 FKBP4 FTCD GAA GABRQ GART GDF10 GFPT1 GGTLC2 GJB5
GMFB GPC4 GPX7 HLA-B HNRNPH2 HPX HRC HS3ST1 HTR5A ICAM3 ITGA2B KLHL21 LAMA3 LAMP5 LDAH LIPA MAPK13 NET1 NOP14-AS1 NPC1 NPEPL1 NTRK2 PTK2 REEP4 RFX5
RRP8 RXYLT1 SESN1 SPDL1 SQOR TIMM9 TNIP1 VAT1 VCAN

Gene list: CPC006 VCAP 6H-ku-0063794-10.0
